LJP007 A549 24H-HG-9-91-01-10
Homo sapiens, Enrichr library LINCS L1000 Chem Pert

Set type: genes differentially expressed after treatment with a drug or compound
Resource: https://clue.io/

Up-regulated or higher (11):
ADAMTS1, AKR1C1, AKR1C2, AKR1C3, ASS1, CFD, GAS1, GPX2, PROM1, PRUNE2, TSKU

Down-regulated or lower (6):
CAB39, CCL2, CST6, ID2, TNIP1, TPM1
